Gene set: tanespimycin-6943
Species: Homo sapiens
Database: Harmonizome dataset CMAP Signatures of Differentially Expressed Genes for Small Molecules
Set type: small molecule perturbation
Association: gene-small molecule associations by differential expression of gene following small molecule perturbation
Measurement: gene expression by microarray

Increased expression (100):
GM2A, RGS12, SERPINH1, TSPYL2, RPS3A, ZC3HAV1, NDE1, CDC6, DNAJB4, S100A11, MANF, MLLT11, CREB3L2, SYNM, GEM, HSPA5, ETV5, NR3C1, NAP1L2, PDE4DIP, TMEFF1, HSD17B7, MKNK2, PLA2G3, CCNG2,
HLA-C, ZNF227, HERPUD1, GLRX, FKBP14, SLC7A11, HSPA1A, HMOX1, CREM, CHORDC1, DNAJC12, ME1, ACTA1, DIP2C, ENTPD7, RCAN1, CREBZF, SEC24D, GFPT1, GTF3C3, CRELD2, WIPI1, HSP90B1, TLE4, SERP1,
NOS1AP, COQ7, P4HA2, RGS2, SHCBP1, HFE, RFPL3, RNASE4, HSPA6, PPID, TENT5C, AKR1C1, BAG2, PRSS16, CPOX, ADCY7, SDF2L1, SH3BGR, APOM, ABHD3, ZNF165, SLC1A4, ZSCAN12, SIK1, CASP7,
ALDH3B1, CSRP2, ULBP2, HSPA13, YLPM1, OSGIN1, HSPA4L, PDIA4, DNAJB1, DHRS2, SLC26A2, HYOU1, NXPE3, DNAJA1, TES, RFPL2, SEL1L, CRELD1, TRIM2, EIF2AK3, DNAJB9, SIKE1, SETX, UNKL, HSPH1

Decreased expression (98):
NALF2, PTCD2, TRIM45, MYC, ANTKMT, LYPLA2P1, TSKU, GPR19, PTK6, TXLNG, XRCC3, TNS2, RGS16, ZNF816, ASTE1, PDP1, TSEN2, TIPIN, SMAD7, ITGA3, BIK, NFKBIA, AP3M2, IRX5, SIRT6,
ID1, MAST3, ACKR3, RPP25, TAF13, CDKN2AIP, IFT22, ZNF239, POLR1B, LMCD1, ADCY6, IER2, TEDC2, PIGL, TIMM50, SYTL2, SETD6, CYP2J2, RIPK4, NXT1, TRMT61B, SPATA2L, ZNF276, ZXDC, POLH,
MRNIP, CNNM4, PACS1, ZNF675, MPI, FOXC1, NINL, HOXC13, RPH3AL, IL4R, ATP5MF, DEAF1, CSTF3, IL17RB, NR1H3, SCO2, SLC25A20, C1orf35, JUNB, RPAP2, HOXC11, MRM3, LINC00115, INPP5E, RAB9A,
NVL, TOE1, FJX1, RPUSD2, ANKZF1, TRMT13, CACTIN, ZNF33B, ABLIM3, DYRK4, EDC4, JUN, USP36, EGR3, PARD6A, RNF126P1, ZBTB39, PRKCD, STUB1, KCNF1, TSPAN1, SLC6A14, DDX43
